Organism: Mus musculus
Source: Enrichr library Gene Perturbations from GEO
Set type: genes differentially expressed after knockdown, knockout, mutation or overexpression of the named gene
Resource: http://www.ncbi.nlm.nih.gov/geo/

Up-regulated or higher (334):
C030014A21Rik, Mtmr7, Gm6756, Cdhr1, D130043K22Rik, Tmem150a, C130075A20Rik, Minar2, 2900084O13Rik, Calb2, A230071A22Rik, E030024N20Rik, D15Wsu126e, Spag8, 2600002B07Rik, 2010315B03Rik, 2310050P20Rik, 9430012M22Rik, 2610011E03Rik, 9530029O12Rik, Pabpn1, Bach2, B930093H17Rik, 1200016E24RIK, Itgb1bp2,
Chka, Tnc, 4930445K14Rik, Jmjd1c, Thbs3, F630007L15Rik, Gm3893, Gga2, Nhlh2, C130034I24Rik, C130079B09Rik, Foxc2, 4833414E09Rik, 2610028L16Rik, Tenm3, Col2a1, AU019559, Fmod, AU042950, 4732496C06Rik, A930013F10Rik, C80068, Shisa4, 2900042E19Rik, 6330415B21Rik,
1700023H06Rik, Zcchc7, Myo7a, Ptprs, Cic, 5730416O20RIK, 8430408J09Rik, C530014P21Rik, Chac1, Aqp1, Trpm3, Ccn2, Cacna1g, 5830443J22Rik, Dlk1, Plxna1, Zfp740, Kif1a, Tial1, H19, 2610202C22Rik, A230058F20Rik, Nrbp2, 2310058N22Rik, Scaf1,
Miip, Magel2, Cacna1d, GM20120, Mccc1, Evl, Ptgds, 9230104K21Rik, C030034I22Rik, GM19858, Dync1h1, Zscan29, Pisd-ps1, Srrm4os, Phlda3, Bmp6, Gm3892, Miat, E430010N07Rik, 9930031P18Rik, Flna, DXErtd242e, Ccl21a, C1qtnf4, Tmem87a,
9030425L15Rik, Trh, LOC100505027, C030015D19Rik, Ccnl2, Onecut2, Fgfr1, Col6a2, Higd1c, Gm2897, 6720427H10Rik, Erdr1x, Malat1, 2610319H10Rik, Lime1, AU021128, Avp, Tle4, A230061C15Rik, Map4k2, LOC553096, Tgfbr3, Calml4, Mrgprf, A830010M09Rik,
E430024C06RIK, Scube3, Tmem94, GM19651, Cpsf7, Hipk3, 4833423F13Rik, Zzef1, Apoa2, A130019P10Rik, Wnt7b, Limd1, AU018552, Pacs2, 3110080E11Rik, Pfkp, Gjb2, 5930436O19Rik, A230103L15Rik, Robo2, 9430027B09Rik, AI426330, A430061O12Rik, Ahnak2, Ebf3,
AA409587, C85445, Dctn5, Tmem184b, Pisd-ps3, Depp1, Rere, Marchf6, Gm2192, Arhgap33, 2010109K09Rik, Rbm39, Tspoap1, Atat1, Col6a3, Plxna3, Pcgf6, 5330409N07Rik, 9430064K01Rik, 2310067E19Rik, Mrc1, 2300010F08Rik, AW555355, Sh3rf1, Zdbf2,
Fn1, 4833441D16Rik, B230214O09Rik, Firre, Gria2, Tmem181a, Abhd14b, 6430598H11Rik, Pkd1, 5430434F05Rik, 9530057J20Rik, LOC100503214, Spire1, AU021025, Kank2, Adam12, Irs4, Raph1, Gm2590, D130062J21Rik, D5Wsu152e, Creg2, LOC552902, 1200015M12Rik, Tmem267,
2900046L07Rik, Ptprn, Pmaip1, D930028M14Rik, Meg3, D14Ertd725e, D19Ertd409e, Lrrc45, Snrnp70, Mapk1ip1l, D11Ertd80e, 6720462K09Rik, Clic6, Snhg11, Igfbp2, 2900046F13Rik, Sult1a1, Kcp, D11Ertd717e, Colgalt1, BC046401, Csad, D630038D15Rik, B930068K11Rik, MGC7817,
Slc7a5, 2900064B16Rik, Plxnb2, Extl3, Nfasc, Defb11, 2900011L18Rik, Fezf2, Col3a1, Stxbp2, B130040O20Rik, Leng8, AI317158, 2810405F15Rik, Fst, AI314760, Gm3579, 5330423I11Rik, 9130022E09, Med18, 4933439C10Rik, Ltbp4, Neat1, 3930401B19Rik, B230354O11Rik,
Ca14, C130068B02Rik, Folr1, Zic1, Snhg14, D130023J23RIK, Hap1, Dubr, Rian, 8030445P17Rik, Bmp7, Ssh3, Thbd, 2900017F05Rik, A430081F14RIK, Kcne2, LOC548102, Lgals7, Pdcd5-ps, 8030425K09Rik, Gm3373, Zfp939, 2900012M01Rik, D530037H12Rik, 9330177L23RIK,
Cldn11, Mbd6, Schip1, 9630005C17Rik, Ttr, Slc9a5, Agfg2, Slc4a2, Ddr2, Gm4432, Ano8, Rbm45, AA407881, 4930578M01Rik, Sema6d, LOC552873, AI605517, 9630010G10Rik, B430203I24Rik, 5031426D15Rik, 3110039C02Rik, Gjb6, Eml2, Cwc22, D3Ertd34e,
Hba-a1, Mirg, Slc6a13, Prdm8, 1500015A07Rik, BC094435, 9630021D06RIK, Gm13238, Ppfibp2, Cthrc1, C130015C19, 6330412A17Rik, Prdx2, Slc38a6, 4833412C15Rik, Fezf1, Gm19313, Amy1, 6430537I21Rik, Mir124a-1hg, E330018D03RIK, 9430081I23Rik, Rps9, Ago2, E230012J19Rik,
Fbf1, Lhx5, 2510017J16Rik, Plekhg2, Islr2, Prr32, LOC75771, AU022229, LOC100503186

Down-regulated or lower (265):
2010320M18Rik, 2810002D19Rik, 2810019C22Rik, 2810408M09RIK, 2900097C17RIK, 3110009E18Rik, 3110027N22Rik, 5033430I15Rik, Grp, 5730453C05Rik, 6430590A07Rik, A630072M18Rik, Abhd3, Ackr3, Adarb2, Afg1l, Afg2b, Ahsp, AI506816, AI593442, AI835735, Akr1b1, Akr1c19, Alg13, Alox5ap,
Amn, Angpt1, Ankrd34b, Ankrd37, Ankrd45, Ankrd49, Aox4, Aqp4, Asb5, Atg10, Atxn1, BC023969, BC038331, Bcap29, Bend4, Bhlhe40, Brinp3, Brme1, Ca4, Cacng3, Casp8ap2, Cbr3, Ccdc126, Ccna2, Ccne2,
Cdh8, Cdh9, Cenps, Cenpw, Cep57, Cerox1, Cidea, Cldn10, Clp1, Cntn5, Crabp1, Crh, Crip1, Ctse, Cxcl14, Cxcr4, Dclk3, Ddn, Dgkg, Dlgap2, Dlx2, Dlx5, Dlx6, Dlx6os1, Dmkn,
Dpm1, Drd2, Dtwd1, Dusp28, Echdc1, Epha4, Fastkd5, Fbxo33, Fgf12, Flrt3, Foxp2, Fpgt, Frem2, Fv1, Galntl6, Gbe1, Gdpd3, Gfap, Gm10401, Gm10699, Gm10796, Gm11627, Gm7536, Gnb1l, Gng7,
Gpr6, Gpr88, Gtf2f2, H2bc4, H3c2, Haus2, Hddc3, Hebp1, Hexb, Higd1b, Hnmt, Hs3st5, Hspb3, Htr3a, Ido1, Ifit1bl1, Ift20, Igf1, Irak1bp1, Jmjd7, Kcne5, Kcnu1, Kctd16, Klf10, Klhl14,
Klk8, Lamp5, Lhfpl3, Lhx6, Lig4, LOC100047957, LOC100505062, LOC100505161, LOC100505208, Lpl, Lratd1, Lrrc23, Lsm5, Ly6a, Ly6c1, Ly86, Lypd6b, Lyplal1, Lyrm4, Lysmd3, Mad2l1, Mafb, Man1a, Maob, Map10,
Marchf11, Med21, Mier3, Mtmr2, Myef2, Myh7, Neto1, Nexn, Nifk, Nkiras1, Nme5, Npas3, Npl, Npm3-ps1, Npy2r, Nudt21, Nxph1, Nxph2, Oard1, P2ry12, Paip1, Pantr1, Pcdh18, Pcdhb12, Pcdhb3,
Pcdhb7, Pcdhb9, Pdhb, Penk, Pigf, Pierce2, Pkig, Pla2g7, Pld6, Plekhb1, Plvap, Pou3f4, Ppp1r3c, Ppwd1, Ptrhd1, Pus7l, Rarb, Rbm43, Rbm48, Ren1, Rerg, Rfc4, Rgs10, Rnf6, Rpl17,
Rpp25, Rps19-ps3, Rxrg, S100a6, S100a9, Sat1, Serpina3n, Sertad4b, Gda, Slc30a4, Slc35d3, Slc40a1, Smim26, Snord47, Sox2ot, Sox6, Sp8, Spa17, Spdyaos, Spin2c, Srgn, Ss18l2, Sstr1, Strip2, Synpr,
Tcfl5, Tes3-ps, Tex30, Tfap2d, Tfb2m, Thbs1, Thnsl1, Thy1, Tigd2, Tk1, Tmem181b-ps, Tmem254, Tpd52l1, Trhr, Trp53rkb, Tsacc, Ttc27, Twf1, Ubash3b, Ufsp1, Usf1, Vegfc, Vwc2l, Xlr4b, Xrcc4,
Yars2, Zfand1, Zfp11, Zfp33b, Zfp458, Zfp472, Zfp600, Zfp605, Zfp708, Zfp748, Zfp781b, Zfp930, Zfp979, Zfp982, Zik1

Gene list: Pafah1b1 KO mouse GSE35366 sample 1619
Study: GSE35366
